Gene list: tamoxifen mus musculus gpl6246 gse19344 chdir
Species: Mus musculus
Database: Enrichr library Drug Perturbations from GEO 2014
Study: GSE19344
Set type: genes differentially expressed after treatment with a drug or compound
Resource: http://www.ncbi.nlm.nih.gov/geo/

Up-regulated or higher (45):
- Abhd1 (abhydrolase domain containing 1)
- Abtb2 (ankyrin repeat and BTB domain containing 2)
- Adamts15 (ADAM metallopeptidase with thrombospondin type 1 motif 15)
- Baiap2l1 (BAI1-associated protein 2-like 1)
- Bcl2a1d (B cell leukemia/lymphoma 2 related protein A1d)
- Cish (cytokine inducible SH2-containing protein)
- Cma2 (chymase 2, mast cell)
- Cnot8 (CCR4-NOT transcription complex, subunit 8)
- Cphx1 (cytoplasmic polyadenylated homeobox 1)
- Ddx3y (DEAD box helicase 3, Y-linked)
- Dynlt2a2 (dynein light chain Tctex-type 2A2)
- Eif2s3y (eukaryotic translation initiation factor 2, subunit 3, structural gene Y-linked)
- Elovl7 (ELOVL fatty acid elongase 7)
- Gbp5 (guanylate binding protein 5)
- Gm10230 (predicted gene 10230)
- Gm10375 (predicted gene 10375)
- Gm3173 (predicted gene 3173)
- Gm3579 (predicted gene 3579)
- Gm5073 (predicted pseudogene 5073)
- Gm5114 (predicted gene 5114)
- Hcn1 (hyperpolarization activated cyclic nucleotide gated potassium channel 1)
- LOC100040911
- LOC100041256
- LOC100861978
- Mgst1 (microsomal glutathione S-transferase 1)
- Myh7 (myosin, heavy polypeptide 7, cardiac muscle, beta)
- Arc (activity regulated cytoskeletal-associated protein)
- Oxct2a (3-oxoacid CoA transferase 2A)
- Potefam3a (POTE ankyrin domain family member 3A)
- Pramel55 (PRAME like 55)
- Rab6b (RAB6B, member RAS oncogene family)
- Rpl10 (ribosomal protein L10)
- Rpl13 (ribosomal protein L13)
- Rpl17 (ribosomal protein L17)
- Rpl21 (ribosomal protein L21)
- Rpl29 (ribosomal protein L29)
- Rpl7a (ribosomal protein L7A)
- Scn4b (sodium channel, type IV, beta)
- Sec61b (SEC61 translocon subunit beta)
- Spata31h2 (SPATA31 subfamily H member 2)
- Srsy (serine-rich, secreted, Y-linked)
- Tmed2 (transmembrane p24 trafficking protein 2)
- Uty (ubiquitously transcribed tetratricopeptide repeat containing, Y-linked)
- Zbtb16 (zinc finger and BTB domain containing 16)
- Zfp985 (zinc finger protein 985)

Down-regulated or lower (37):
Xlr4a Pah Rbp7 Zscan4f Comp Rpl15 Thbs4 Cdh11 Esr1 H2-Ea H19 Lypd8l Myl4 Fmod Mrpl20 Pramel3e Bdh1 Ccna2 Vcan Vmn1r95 Hmcn1 Prg4 Cyfip2 Postn Tent5c
Defa34 Depdc1a Chad Myl7 Npr3 Ino80 Xist Hmgcs2 Dkk3 BC023105 Rgs2 Aldob
